# Pemetrexed_MIA PaCa-2

Organism: Homo sapiens
Source: Harmonizome dataset Tahoe Therapeutics Tahoe 100M Perturbation Atlas
Set type: drug perturbation
Association: gene-drug perturbation associations by differential expression of gene following drug perturbation
Measurement: gene expression by RNA-seq

Pemetrexed perturbation in MIA PaCa-2 cell line (Tahoe Therapeutics)

Increased expression (100):
- VIM (vimentin)
- PABPC1 (poly(A) binding protein cytoplasmic 1)
- MYH9 (myosin heavy chain 9)
- HNRNPA1 (heterogeneous nuclear ribonucleoprotein A1)
- EEF2 (eukaryotic translation elongation factor 2)
- ENO2 (enolase 2)
- NPM1 (nucleophosmin 1)
- HSP90AB1 (heat shock protein 90 alpha family class B member 1)
- PPP1R15A (protein phosphatase 1 regulatory subunit 15A)
- CAPRIN2 (caprin family member 2)
- EEF1G (eukaryotic translation elongation factor 1 gamma)
- GNPDA1 (glucosamine-6-phosphate deaminase 1)
- SPTAN1 (spectrin alpha, non-erythrocytic 1)
- EIF4G1 (eukaryotic translation initiation factor 4 gamma 1)
- RPL3 (ribosomal protein L3)
- FLNB (filamin B)
- ERRFI1 (ERBB receptor feedback inhibitor 1)
- FMNL2 (formin like 2)
- ARRDC3 (arrestin domain containing 3)
- P4HB (prolyl 4-hydroxylase subunit beta)
- PTPRF (protein tyrosine phosphatase receptor type F)
- PLEC (plectin)
- MSN (moesin)
- CANX (calnexin)
- PLK2 (polo like kinase 2)
- MCL1 (MCL1 apoptosis regulator, BCL2 family member)
- HDGF (heparin binding growth factor)
- RCOR1 (REST corepressor 1)
- CMIP (c-Maf inducing protein)
- SEPTIN9 (septin 9)
- DDX41 (DEAD-box helicase 41)
- RPL13A (ribosomal protein L13a)
- FLNA (filamin A)
- BNIP3L (BCL2 interacting protein 3 like)
- VEGFA (vascular endothelial growth factor A)
- DDIT4 (DNA damage inducible transcript 4)
- RPS4X (ribosomal protein S4 X-linked)
- RASAL2 (RAS protein activator like 2)
- TXNIP (thioredoxin interacting protein)
- BEGAIN (brain enriched guanylate kinase associated)
- RPS23 (ribosomal protein S23)
- HSPA8 (heat shock protein family A (Hsp70) member 8)
- RPS12 (ribosomal protein S12)
- PPFIA4 (PPFI scaffold protein A4)
- KRT18 (keratin 18)
- EFNA5 (ephrin A5)
- SMAD3 (SMAD family member 3)
- KCNMA1 (potassium calcium-activated channel subfamily M alpha 1)
- HYOU1 (hypoxia up-regulated 1)
- RPS3 (ribosomal protein S3)
- GRIPAP1 (GRIP1 associated protein 1)
- RPL7 (ribosomal protein L7)
- SDK1 (sidekick cell adhesion molecule 1)
- CEP250 (centrosomal protein 250)
- RPS17 (ribosomal protein S17)
- ARHGEF2 (Rho/Rac guanine nucleotide exchange factor 2)
- RPS18 (ribosomal protein S18)
- TPM3 (tropomyosin 3)
- SMG1 (SMG1 nonsense mediated mRNA decay associated PI3K related kinase)
- ADARB1 (adenosine deaminase RNA specific B1)
- MAD1L1 (mitotic arrest deficient 1 like 1)
- GYS1 (glycogen synthase 1)
- SUPT5H (SPT5 homolog, DSIF elongation factor subunit)
- PCBP2 (poly(rC) binding protein 2)
- CALR (calreticulin)
- PTMA (prothymosin alpha)
- CLIP2 (CAP-Gly domain containing linker protein 2)
- MBNL2 (muscleblind like splicing regulator 2)
- SPTBN1 (spectrin beta, non-erythrocytic 1)
- HPCAL1 (hippocalcin like 1)
- BHLHE40 (basic helix-loop-helix family member e40)
- MAT2A (methionine adenosyltransferase 2A)
- CDK19 (cyclin dependent kinase 19)
- MYO18A (myosin XVIIIA)
- ADAR (adenosine deaminase RNA specific)
- NCOR2 (nuclear receptor corepressor 2)
- RAD23B (RAD23 nucleotide excision repair protein B)
- TGM2 (transglutaminase 2)
- DHX40 (DEAH-box helicase 40)
- SERPINE1 (serpin family E member 1)
- PDK3 (pyruvate dehydrogenase kinase 3)
- HERC4 (HECT and RLD domain containing E3 ubiquitin protein ligase 4)
- DIP2C (DIP2 acetate--CoA ligase C (putative))
- PGK1 (phosphoglycerate kinase 1)
- HNRNPUL2 (heterogeneous nuclear ribonucleoprotein U like 2)
- EIF5 (eukaryotic translation initiation factor 5)
- TIMP2 (TIMP metallopeptidase inhibitor 2)
- FNBP4 (formin binding protein 4)
- FAM13A (family with sequence similarity 13 member A)
- ZDHHC14 (zDHHC palmitoyltransferase 14)
- PTPRJ (protein tyrosine phosphatase receptor type J)
- ZMIZ1 (zinc finger MIZ-type containing 1)
- HUWE1 (HECT, UBA and WWE domain containing E3 ubiquitin protein ligase 1)
- NFE2L1 (NFE2 like bZIP transcription factor 1)
- TAF15 (TATA-box binding protein associated factor 15)
- RPL4 (ribosomal protein L4)
- PDIA4 (protein disulfide isomerase family A member 4)
- SNX5 (sorting nexin 5)
- DIAPH1 (diaphanous related formin 1)
- CRIM1 (cysteine rich transmembrane BMP regulator 1)

Decreased expression (100):
- GAPDH (glyceraldehyde-3-phosphate dehydrogenase)
- HSPA5 (heat shock protein family A (Hsp70) member 5)
- TM4SF1 (transmembrane 4 L six family member 1)
- MT2A (metallothionein 2A)
- ACTG1 (actin gamma 1)
- SEMA3A (semaphorin 3A)
- TMSB10 (thymosin beta 10)
- TXNRD1 (thioredoxin reductase 1)
- HSP90B1 (heat shock protein 90 beta family member 1)
- TP63 (tumor protein p63)
- CD44 (CD44 molecule (IN blood group))
- PSD3 (pleckstrin and Sec7 domain containing 3)
- SRGN (serglycin)
- LOC112694756 (uncharaterized LOC112694756)
- ARHGAP5 (Rho GTPase activating protein 5)
- IMMP2L (inner mitochondrial membrane peptidase subunit 2)
- AHNAK (AHNAK nucleoprotein)
- TMSB4X (thymosin beta 4 X-linked)
- SCD (stearoyl-CoA desaturase)
- RAI1 (retinoic acid induced 1)
- RASSF8 (Ras association domain family member 8)
- PARP14 (poly(ADP-ribose) polymerase family member 14)
- KMT2E (lysine methyltransferase 2E (inactive))
- ITGB1 (integrin subunit beta 1)
- RPL35A (ribosomal protein L35a)
- SRGAP1 (SLIT-ROBO Rho GTPase activating protein 1)
- STAT1 (signal transducer and activator of transcription 1)
- RIGI (RNA sensor RIG-I)
- EREG (epiregulin)
- ZMYND8 (zinc finger MYND-type containing 8)
- WARS1 (tryptophanyl-tRNA synthetase 1)
- GCLM (glutamate-cysteine ligase modifier subunit)
- TRIP12 (thyroid hormone receptor interactor 12)
- RTN4 (reticulon 4)
- MT1E (metallothionein 1E)
- KPNA4 (karyopherin subunit alpha 4)
- AP3B1 (adaptor related protein complex 3 subunit beta 1)
- MAP1LC3B (microtubule associated protein 1 light chain 3 beta)
- SLC38A2 (solute carrier family 38 member 2)
- SMURF2 (SMAD specific E3 ubiquitin protein ligase 2)
- ANXA1 (annexin A1)
- TMEM41B (transmembrane protein 41B)
- FBXO11 (F-box protein 11)
- SLC20A1 (solute carrier family 20 member 1)
- WSB1 (WD repeat and SOCS box containing 1)
- DDX5 (DEAD-box helicase 5)
- PHLDB2 (pleckstrin homology like domain family B member 2)
- NAMPT (nicotinamide phosphoribosyltransferase)
- AP2B1 (adaptor related protein complex 2 subunit beta 1)
- JMJD1C (jumonji domain containing 1C)
- AFF4 (ALF transcription elongation factor 4)
- SLC25A36 (solute carrier family 25 member 36)
- TPT1 (tumor protein, translationally-controlled 1)
- KPNB1 (karyopherin subunit beta 1)
- KLF6 (KLF transcription factor 6)
- KHDRBS1 (KH RNA binding domain containing, signal transduction associated 1)
- RPS24 (ribosomal protein S24)
- DPYD (dihydropyrimidine dehydrogenase)
- TAX1BP1 (Tax1 binding protein 1)
- GNAS (GNAS complex locus)
- SLC38A1 (solute carrier family 38 member 1)
- HSP90AA1 (heat shock protein 90 alpha family class A member 1)
- ZFR (zinc finger RNA binding protein)
- OSMR (oncostatin M receptor)
- RPLP0 (ribosomal protein lateral stalk subunit P0)
- BZW1 (basic leucine zipper and W2 domains 1)
- PPP2R2A (protein phosphatase 2 regulatory subunit Balpha)
- CADM2 (cell adhesion molecule 2)
- SLC4A7 (solute carrier family 4 member 7)
- PRKDC (protein kinase, DNA-activated, catalytic subunit)
- FUS (FUS DNA/RNA binding protein)
- S100A10 (S100 calcium binding protein A10)
- SPRY4 (sprouty RTK signaling antagonist 4)
- RBM25 (RNA binding motif protein 25)
- PPP2CA (protein phosphatase 2 catalytic subunit alpha)
- CENPF (centromere protein F)
- VPS13B (vacuolar protein sorting 13 homolog B)
- IFNGR2 (interferon gamma receptor 2)
- RPL26 (ribosomal protein L26)
- ANKHD1 (ankyrin repeat and KH domain containing 1)
- BIRC3 (baculoviral IAP repeat containing 3)
- NT5E (5'-nucleotidase ecto)
- SMC4 (structural maintenance of chromosomes 4)
- ADGRG6 (adhesion G protein-coupled receptor G6)
- GNB1 (G protein subunit beta 1)
- DEK (DEK proto-oncogene)
- EIF1 (eukaryotic translation initiation factor 1)
- RABGEF1 (RAB guanine nucleotide exchange factor 1)
- ZNF217 (zinc finger protein 217)
- TMEM123 (transmembrane protein 123)
- MT1X (metallothionein 1X)
- HLA-B (major histocompatibility complex, class I, B)
- NPAS2 (neuronal PAS domain protein 2)
- CFAP299 (cilia and flagella associated protein 299)
- PNRC1 (proline rich nuclear receptor coactivator 1)
- SMARCC1 (SWI/SNF related BAF chromatin remodeling complex subunit C1)
- SDC4 (syndecan 4)
- TNFRSF10D (TNF receptor superfamily member 10d)
- ARL6IP1 (ARL6 interacting reticulophagy regulator 1)
- NPR2 (natriuretic peptide receptor 2)
